# CPC008 PC3 24H-ncgc00185090-03-10.0

Organism: Homo sapiens
Source: Enrichr library LINCS L1000 Chem Pert
Set type: genes differentially expressed after treatment with a drug or compound
Resource: https://clue.io/

Up-regulated or higher (43):
- AARS1 (alanyl-tRNA synthetase 1)
- AFTPH (aftiphilin)
- AMDHD2 (amidohydrolase domain containing 2)
- ANKRA2 (ankyrin repeat family A member 2)
- APOE (apolipoprotein E)
- ASGR1 (asialoglycoprotein receptor 1)
- BNIP3L (BCL2 interacting protein 3 like)
- C11orf71 (chromosome 11 open reading frame 71)
- CCDC40 (coiled-coil domain 40 molecular ruler complex subunit)
- CCND2 (cyclin D2)
- CDC45 (cell division cycle 45)
- COPS7B (COP9 signalosome subunit 7B)
- COPS8 (COP9 signalosome subunit 8)
- DGKI (diacylglycerol kinase iota)
- DLAT (dihydrolipoamide S-acetyltransferase)
- DPT (dermatopontin)
- DYSF (dysferlin)
- EI24 (EI24 autophagy associated transmembrane protein)
- FAM174C (family with sequence similarity 174 member C)
- FN1 (fibronectin 1)
- GOLGA1 (golgin A1)
- GRB10 (growth factor receptor bound protein 10)
- GZMH (granzyme H)
- HLA-DMB (major histocompatibility complex, class II, DM beta)
- KCNK5 (potassium two pore domain channel subfamily K member 5)
- KDM5A (lysine demethylase 5A)
- MFNG (MFNG O-fucosylpeptide 3-beta-N-acetylglucosaminyltransferase)
- NPAS2 (neuronal PAS domain protein 2)
- NSUN6 (NOP2/Sun RNA methyltransferase 6)
- ODR4 (odr-4 GPCR localization factor homolog)
- P4HA2 (prolyl 4-hydroxylase subunit alpha 2)
- PNP (purine nucleoside phosphorylase)
- PPWD1 (peptidylprolyl isomerase domain and WD repeat containing 1)
- PRCP (prolylcarboxypeptidase)
- PSMG1 (proteasome assembly chaperone 1)
- RAB3GAP2 (RAB3 GTPase activating non-catalytic protein subunit 2)
- RAD50 (RAD50 double strand break repair protein)
- RSU1 (Ras suppressor protein 1)
- TAF1A (TATA-box binding protein associated factor, RNA polymerase I subunit A)
- TAF4 (TATA-box binding protein associated factor 4)
- TLL2 (tolloid like 2)
- TMEM97 (transmembrane protein 97)
- TUBB6 (tubulin beta 6 class V)

Down-regulated or lower (49):
- AKAP13 (A-kinase anchoring protein 13)
- AKT1 (AKT serine/threonine kinase 1)
- AMIGO2 (adhesion molecule with Ig like domain 2)
- APOBR (apolipoprotein B receptor)
- ARAP2 (ArfGAP with RhoGAP domain, ankyrin repeat and PH domain 2)
- ASMT (acetylserotonin O-methyltransferase)
- ATF1 (activating transcription factor 1)
- ATP6V0E1 (ATPase H+ transporting V0 subunit e1)
- ATXN7L1 (ataxin 7 like 1)
- CCZ1 (CCZ1 vacuolar protein trafficking and biogenesis associated)
- CD40 (CD40 molecule)
- CDKN2D (cyclin dependent kinase inhibitor 2D)
- CHD3 (chromodomain helicase DNA binding protein 3)
- CYP1A1 (cytochrome P450 family 1 subfamily A member 1)
- DBP (D-box binding PAR bZIP transcription factor)
- DENR (density regulated re-initiation and release factor)
- DNASE2 (deoxyribonuclease 2, lysosomal)
- DSP (desmoplakin)
- ELK4 (ETS transcription factor ELK4)
- FBXO11 (F-box protein 11)
- FEV (FEV transcription factor, ETS family member)
- GABRP (gamma-aminobutyric acid type A receptor subunit pi)
- GHR (growth hormone receptor)
- GNAS (GNAS complex locus)
- GPD2 (glycerol-3-phosphate dehydrogenase 2)
- GPR161 (G protein-coupled receptor 161)
- GTF2A2 (general transcription factor IIA subunit 2)
- HDC (histidine decarboxylase)
- HFE (homeostatic iron regulator)
- IFNA2 (interferon alpha 2)
- IKBKB (inhibitor of nuclear factor kappa B kinase subunit beta)
- INF2 (inverted formin 2)
- KIAA0753 (KIAA0753)
- MACF1 (microtubule actin crosslinking factor 1)
- NUSAP1 (nucleolar and spindle associated protein 1)
- PPP2R5A (protein phosphatase 2 regulatory subunit B'alpha)
- RAB21 (RAB21, member RAS oncogene family)
- RRAGA (Ras related GTP binding A)
- RRN3 (RNA polymerase I transcription factor RRN3)
- SLC5A6 (solute carrier family 5 member 6)
- SNHG20 (small nucleolar RNA host gene 20)
- STAT5B (signal transducer and activator of transcription 5B)
- TERF2IP (TERF2 interacting protein)
- TMEM267 (transmembrane protein 267)
- ZMYM2 (zinc finger MYM-type containing 2)
- ZNF787 (zinc finger protein 787)
- ZNF79 (zinc finger protein 79)
- ZNHIT3 (zinc finger HIT-type containing 3)
- ZNHIT6 (zinc finger HIT-type containing 6)
